Organism: Homo sapiens
Source: Enrichr library LINCS L1000 Chem Pert
Set type: genes differentially expressed after treatment with a drug or compound
Resource: https://clue.io/

Up-regulated or higher (71):
CEP72, RPA1, C11orf71, CEP104, PLCE1, ARHGAP19, KRT6A, CCDC59, ESR1, REEP4, ANKRA2, APOE, CYP2R1, CACNG4, NOX4, NPEPL1, CRTAP, AKT1, UBQLN2, PTK2B, GRK6, TNK2, NPM3, CD44, WSB2,
ARHGAP33, MELK, ADH5, NPHP4, ATXN2L, DICER1, KCNK5, PRX, HSPH1, TANC2, KIF18B, WNT7A, TMEM97, BEX4, TCP10L3, VWA7, RREB1, PRCP, ACKR4, C5, ATP8B2, PHGDH, ULK2, CCND1, PHACTR1,
CYP2E1, PKLR, BIRC3, ITGA5, CDKN2D, NPAS2, CEACAM5, ETV2, CACNG5, FOXC2, AASS, ALDH3A2, IGHM, TALDO1, HSP90B1, TAOK2, NPM1, PTMA, ABCD3, TBC1D1, PID1

Down-regulated or lower (60):
- ACAT1 (acetyl-CoA acetyltransferase 1)
- ADAM3A (ADAM metallopeptidase domain 3A (pseudogene))
- ADAM5 (ADAM metallopeptidase domain 5 (pseudogene))
- ADGRB3 (adhesion G protein-coupled receptor B3)
- ALDH3B1 (aldehyde dehydrogenase 3 family member B1)
- ANXA2 (annexin A2)
- ANXA5 (annexin A5)
- ARHGDIB (Rho GDP dissociation inhibitor beta)
- ARL3 (ARF like GTPase 3)
- ASB1 (ankyrin repeat and SOCS box containing 1)
- ATXN7L1 (ataxin 7 like 1)
- BABAM2 (BRISC and BRCA1 A complex member 2)
- BLOC1S1 (biogenesis of lysosomal organelles complex 1 subunit 1)
- CD47 (CD47 molecule)
- CD55 (CD55 molecule (Cromer blood group))
- CD86 (CD86 molecule)
- CDK5RAP3 (CDK5 regulatory subunit associated protein 3)
- CEP83 (centrosomal protein 83)
- CES3 (carboxylesterase 3)
- CHIC2 (cysteine rich hydrophobic domain 2)
- COG7 (component of oligomeric golgi complex 7)
- CPNE6 (copine 6)
- CRYZ (crystallin zeta)
- CSTF1 (cleavage stimulation factor subunit 1)
- CTSD (cathepsin D)
- DEGS1 (delta 4-desaturase, sphingolipid 1)
- DEPDC5 (DEP domain containing 5, GATOR1 subcomplex subunit)
- DFFB (DNA fragmentation factor subunit beta)
- DHX34 (DExH-box helicase 34)
- DPF2 (double PHD fingers 2)
- DUSP3 (dual specificity phosphatase 3)
- EPHB1 (EPH receptor B1)
- FGFR2 (fibroblast growth factor receptor 2)
- GFI1B (growth factor independent 1B transcriptional repressor)
- GNPDA1 (glucosamine-6-phosphate deaminase 1)
- HESX1 (HESX homeobox 1)
- HNRNPH2 (heterogeneous nuclear ribonucleoprotein H2)
- HOXD10 (homeobox D10)
- IL6ST (interleukin 6 cytokine family signal transducer)
- JMJD6 (jumonji domain containing 6, arginine demethylase and lysine hydroxylase)
- LSR (lipolysis stimulated lipoprotein receptor)
- MAP3K12 (mitogen-activated protein kinase kinase kinase 12)
- MIF (macrophage migration inhibitory factor)
- NUP133 (nucleoporin 133)
- OPLAH (5-oxoprolinase, ATP-hydrolysing)
- OTUB1 (OTU deubiquitinase, ubiquitin aldehyde binding 1)
- OXCT1 (3-oxoacid CoA-transferase 1)
- PSME2 (proteasome activator subunit 2)
- RETREG2 (reticulophagy regulator family member 2)
- RXYLT1 (ribitol xylosyltransferase 1)
- SATB1 (SATB homeobox 1)
- STAT5B (signal transducer and activator of transcription 5B)
- TFDP1 (transcription factor Dp-1)
- TIMM17B (translocase of inner mitochondrial membrane 17B)
- TPD52L2 (TPD52 like 2)
- TXNDC9 (thioredoxin domain containing 9)
- TXNL4B (thioredoxin like 4B)
- VCAN (versican)
- YJU2 (YJU2 splicing factor homolog)
- ZC2HC1C (zinc finger C2HC-type containing 1C)

Set: CPC007 PC3 24H-ncgc00188535-01-10.0
